Gene list: (R)-Verapamil (hydrochloride)_NCI-H1573
Species: Homo sapiens
Database: Harmonizome dataset Tahoe Therapeutics Tahoe 100M Perturbation Atlas
Description: (R)-Verapamil (hydrochloride) perturbation in NCI-H1573 cell line (Tahoe Therapeutics)
Set type: drug perturbation
Association: gene-drug perturbation associations by differential expression of gene following drug perturbation
Measurement: gene expression by RNA-seq

Increased expression (100):
GAPDH, ERRFI1, CXCL8, GRAMD1B, MT2A, SEMA3C, ELL2, PITPNC1, DOCK5, PM20D1, SLTM, RPS3, IGFBP3, PDE4D, SMYD3, ARIH1, BCAR3, CEMIP, AREG, EXT1, ITGB1, THSD4, RPS12, MCL1, NR4A3,
STC1, IMMP2L, FOXP1, JMJD1C, RNF213, MYO1E, HSPA8, DOCK1, SAMD4A, ENO1, INTS6, TRAPPC9, MORF4L2, SIK3, NR3C1, ZSWIM6, EZR, STAT3, SEC61G, NPAS2, DSCAM, RPS8, ATP1B3, CYP24A1, LMO7,
NEDD4L, BMP6, LAMA4, MAP7, TBC1D22A, NDRG1, NFAT5, RPL37A, RPS4X, TPT1, SHANK2, SPAG9, FNDC3A, RIMS2, TOP1, LGALS12, RPL23, MYOF, ITGA2, NTN4, SYAP1, MAML3, FZR1, ABL2, BPTF,
DYNC1H1, MBNL1, RPS17, ACTN1, DST, DNAJC1, LDHA, FUS, WSB1, ATP2B1, S100P, RALGAPA2, CCSER1, RAD51B, JUN, RACK1, RPS29, NTSR1, NAP1L1, ATF6, PLOD2, HOMER1, SPTBN1, TNFAIP8, CRIM1

Decreased expression (100):
- ERO1A (endoplasmic reticulum oxidoreductase 1 alpha)
- PHLDA1 (pleckstrin homology like domain family A member 1)
- TMSB10 (thymosin beta 10)
- FTH1 (ferritin heavy chain 1)
- CAV1 (caveolin 1)
- PTGS2 (prostaglandin-endoperoxide synthase 2)
- LRP1B (LDL receptor related protein 1B)
- LOC112694756 (uncharaterized LOC112694756)
- PTPRM (protein tyrosine phosphatase receptor type M)
- GSK3B (glycogen synthase kinase 3 beta)
- SOD2 (superoxide dismutase 2)
- TMEM165 (transmembrane protein 165)
- KRT7 (keratin 7)
- H1-0 (H1.0 linker histone)
- ACTG1 (actin gamma 1)
- TXNRD1 (thioredoxin reductase 1)
- EGFR (epidermal growth factor receptor)
- DDX17 (DEAD-box helicase 17)
- POTEF (POTE ankyrin domain family member F)
- CST3 (cystatin C)
- SMG1 (SMG1 nonsense mediated mRNA decay associated PI3K related kinase)
- WASF2 (WASP family member 2)
- PDIA3 (protein disulfide isomerase family A member 3)
- AKR1C1 (aldo-keto reductase family 1 member C1)
- CAMTA1 (calmodulin binding transcription activator 1)
- CES1 (carboxylesterase 1)
- RICTOR (RPTOR independent companion of MTOR complex 2)
- ZMYND8 (zinc finger MYND-type containing 8)
- PATJ (PATJ crumbs cell polarity complex component)
- ASPH (aspartate beta-hydroxylase)
- FHIP1A (FHF complex subunit HOOK interacting protein 1A)
- NGLY1 (N-glycanase 1)
- HMGA1 (high mobility group AT-hook 1)
- CCNL1 (cyclin L1)
- LAMC2 (laminin subunit gamma 2)
- KDM2A (lysine demethylase 2A)
- PERP (p53 apoptosis effector related to PMP22)
- SLCO4A1 (solute carrier organic anion transporter family member 4A1)
- RAB27B (RAB27B, member RAS oncogene family)
- SREBF2 (sterol regulatory element binding transcription factor 2)
- KRT8 (keratin 8)
- BIRC3 (baculoviral IAP repeat containing 3)
- MKI67 (marker of proliferation Ki-67)
- BAZ2A (bromodomain adjacent to zinc finger domain 2A)
- LANCL2 (LanC like glutathione S-transferase 2)
- ADAM17 (ADAM metallopeptidase domain 17)
- LRRFIP1 (LRR binding FLII interacting protein 1)
- MON2 (MON2 regulator of endosome-to-Golgi trafficking)
- MARF1 (meiosis regulator and mRNA stability factor 1)
- P4HB (prolyl 4-hydroxylase subunit beta)
- ANKRD10 (ankyrin repeat domain 10)
- ARHGAP32 (Rho GTPase activating protein 32)
- SBF2 (SET binding factor 2)
- ZBTB20 (zinc finger and BTB domain containing 20)
- KCMF1 (potassium channel modulatory factor 1)
- SETD5 (SET domain containing 5)
- NDE1 (nudE neurodevelopment protein 1)
- TPD52 (tumor protein D52)
- HDLBP (high density lipoprotein binding protein)
- FNIP1 (folliculin interacting protein 1)
- PTEN (phosphatase and tensin homolog)
- SLC38A1 (solute carrier family 38 member 1)
- S100A6 (S100 calcium binding protein A6)
- ADAM9 (ADAM metallopeptidase domain 9)
- SRRM2 (serine/arginine repetitive matrix 2)
- RAB1A (RAB1A, member RAS oncogene family)
- ANXA2 (annexin A2)
- CLDN7 (claudin 7)
- RBPJ (recombination signal binding protein for immunoglobulin kappa J region)
- PTMA (prothymosin alpha)
- RAB7A (RAB7A, member RAS oncogene family)
- CAV2 (caveolin 2)
- SDC4 (syndecan 4)
- PFN1 (profilin 1)
- TENT5A (terminal nucleotidyltransferase 5A)
- MAML2 (mastermind like transcriptional coactivator 2)
- SPIRE1 (spire type actin nucleation factor 1)
- SLC7A11 (solute carrier family 7 member 11)
- TAPBP (TAP binding protein)
- KRT19 (keratin 19)
- SLMAP (sarcolemma associated protein)
- ZNF148 (zinc finger protein 148)
- ARHGEF12 (Rho guanine nucleotide exchange factor 12)
- NFKBIZ (NFKB inhibitor zeta)
- NDUFV2 (NADH:ubiquinone oxidoreductase core subunit V2)
- RIN2 (Ras and Rab interactor 2)
- ATG7 (autophagy related 7)
- GORASP2 (golgi reassembly stacking protein 2)
- HCFC1 (host cell factor C1)
- PPP1R15B (protein phosphatase 1 regulatory subunit 15B)
- ASH1L (ASH1 like histone lysine methyltransferase)
- RAP1B (RAP1B, member of RAS oncogene family)
- KDM5B (lysine demethylase 5B)
- CTTN (cortactin)
- CPEB2 (cytoplasmic polyadenylation element binding protein 2)
- BIRC6 (baculoviral IAP repeat containing 6)
- NUFIP2 (nuclear FMR1 interacting protein 2)
- RPL35A (ribosomal protein L35a)
- MDM2 (MDM2 proto-oncogene)
- MSN (moesin)
